Set: ERBB2 knockdown 96h MCF7
Species: Homo sapiens
Database: Enrichr library L1000 Kinase and GPCR Perturbations
Set type: genes differentially expressed after knockdown, knockout, mutation or overexpression of the named gene
Resource: https://clue.io/

Up-regulated or higher (300):
PIK3C2A, TEX14, CEACAM3, RSPH6A, CA5B, CA5A, CAPN10, MAP2K5, OPRK1, CMA1, LRRC31, ATXN8OS, SLC8A1, THTPA, LOC92249, AMT, MAP1A, PSG1, ADAM20, PLSCR2, PLEKHA8P1, TACR3, MAK, TEC, NOS1,
PMFBP1, FN3K, DLGAP2, FOXE3, KCNJ9, CFAP43, MPC2, GBX1, OTUD7B, PYGO1, PAK5, PSD4, SLC4A5, RBM19, ADCYAP1R1, YWHAH-AS1, MKLN1, DAZAP1, ULK4, DLGAP1, SCN8A, AP4M1, SCAND2P, CYLC2, DRD4,
NPHS1, EFR3B, HPS1, MIER2, BTN2A1, GOLGA6A, KHSRP, CYSLTR2, SLC5A7, CHML, PRPS1L1, UBC, RGR, MC5R, TFDP3, SMAD6, MUSK, VPS53, ZNF587, CHRNB3, OR7E24, TEX13B, GARNL3, TEX13A, DDX31,
ABHD18, HDAC11, CRHR2, GPC1, CROCC, MGRN1, FBXO42, HLA-DOA, GYPE, PHAF1, ABCD1, LAMA1, CATSPERZ, ZNF337, TSNAXIP1, ZNF132, DKFZP547G183, GRIN2B, AP2A2, RPS24, OR2W1, VENTXP1, OR2B2, HR44, TEX15,
RALGPS1, DHX35, TBX5, PRRC2A, TRHR, RCVRN, SPTLC2, HNRNPD, NEK1, CBL, ECHDC3, AMELY, HAP1, PDE7B, DNAI1, GPR75, RUNX1, CCDC30, POM121L2, ATP10A, TULP2, EFNA5, MYO15A, CACFD1, GFRA2,
TBX10, TEX28, CANT1, CFAP74, GCNT2, TAF6L, POLR2J4, TMEM143, CADM1, FFAR3, CD101, KCNG1, FMO6P, ZNF586, BAIAP3, FLJ11292, PRPF31, LHCGR, SMG7-AS1, IL5RA, TRPC3, PHF3, ARHGEF12, RPS13, ACTR5,
TSSK2, GAPDH, DBF4B, EML2, MRPL24, DIAPH2-AS1, NCR2, TSC22D3, ZC3H7B, ASB4, RENBP, GABRB2, IFT122, LTN1, GDF9, CD300C, INPP4A, IFNA17, PRPF19, SH2D3C, HPR, PAPPA2, TUB, OCRL, NPY2R,
MSH4, PDPR, CTIF, SLC8A2, NR6A1, SP4, RPA4, SERPINA4, CRYBA1, NTRK3, KLHL35, MDN1, UBE2H, WDR55, LOC730227, LOC100131510, EPB41L5, RDH8, PKD1, RPL32, LOC100272228, HAND1, ITSN2, KCNJ14, LOC100130331,
MZF1, KCNJ1, RBMXL2, OR7C1, MTNR1B, BTN2A3P, HOXA6, HNF1A, ZNF134, FAM20B, RPL10, SNX13, CCDC40, PDE4C, FZD8, RPS14, ALMS1, NFRKB, ACTL7A, BAIAP2, MAPKAPK5-AS1, SMAD5, FRS3, NRXN2, RAB6B,
AZGP1P1, SLC38A7, RPS29, PDE6A, PFDN6, RAVER2, ZBTB40, CACNA1F, GARRE1, ACTG1, PSG2, NDOR1, CDH12, MUS81, CETN1, SEMA3G, ZP2, GRPR, HYDIN, MAPK10, PDE11A, ANKRD17, KCNC3, KRT38, STAM2,
OR10C1, HSPA1L, ZNF215, APAF1, ADAM22, VN1R1, ASCL3, ARHGEF2, TAPT1, RPS16, LRRC40, KLHL28, RAB35, AANAT, KRTAP2-4, DSN1, RALGPS2, GLRA2, PLAAT2, EHMT2, WIZ, GPR50, FOXJ1, SLC66A3, SLC4A10,
ODF1, PCDHB1, PRDM9, OR7E19P, GABRG3, SHTN1, HEXA-AS1, FAM135A, ZNF276, UNC5C, OR2S2, HECW1, MTREX, OVOL1, NUS1P3, TESK2, CYB561D2, CSHL1, AAK1, PLCB2, CCDC15, NLRP1, TBL1Y, ZCWPW1, SRGAP3

Down-regulated or lower (300):
A4GNT ABCD2 ACTR1A ADAMTS20 ADIRF ADM2 AKTIP ALX3 ANGEL1 ANKLE2 AP4E1 APLNR ARHGAP24 ARHGEF10 ASB1 ATMIN ATP6V1D AVL9 AVP BAIAP2L2 BCAP29 BCKDHB BORCS6 BRAP C13ORF41
CACNA1S CACNG5 CALCR CCDC144A CENPO CFAP410 CFAP70 CHD5 CHRNE CLDN14 CLDN9 CLN5 CMKLR1 COL19A1 COLQ COX6B1 CPLANE1 CPLX2 CPNE3 CREG1 CRX CRYGB CSF1 CSTF2 CTDNEP1
CYCS CYP2A13 DCLRE1A DCUN1D1 DDX19A DGKE DHPS DNAH17 DPH2 DRD2 EBP EEF1A2 EEF1AKMT2 EEF1B2 ELOA2 EMILIN1 EPM2A EPN1 EPO ERBB2 ERCC1 ERGIC3 ERVMER34-1 ESF1 EXOC6B
FABP2 FAM186A FAM204A FAM224A FAM66D FBP2 FBXO22 FGF7 FHOD1 FLJ11710 FLJ13224 FOCAD FPGS FTL FZR1 GABARAPL3 GBF1 GFM1 GNGT1 GPR137 GPR45 GRIK3 GUCA1B H2BC11 H2BC13
HNRNPA2B1 HNRNPH1 HPS6 HRH4 HS3ST3B1 HSD17B10 HTR3B ICAM1 ID2B IDH1 IFNA5 IFNW1 IGH IL2 IL3 INHBB INSRR INVS IQCK IST1 ITGB5 KCND1 KCNJ13 KDELR2 KDELR3
KDM4D KIF1C KIF24 KLHL36 KLRA1P KNL1 KRT36 KRT84 KSR1 KYAT1 LAG3 LARP4B LINC02249 LMO7 LOC100130354 LOC100287483 LOC100294145 LOC399904 LOC400084 LORICRIN LPAR4 LRAT LRRC14 MAML3 MCHR1
MCMBP MED8 METTL2B MINAR1 MLYCD MNAT1 MNMIP1 MOS MRM1 MTFR1 MTHFS MTSS1 MYL3 MYOZ3 N4BP3 NAGLU NCAPH2 NCR3 NDUFAF5 NEUROG3 NKX2-8 NMRK2 NOX3 NPHP1 NRAS
NRDE2 NRL NSD3 NT5C NTAN1 NUFIP1 OLAH ONECUT1 OPA1 OR11A1 OR3A1 OR3A2 OR7A10 OSGIN2 OTULINL PAPOLG PCDHA3 PCDHGA3 PDE6H PDX1 PEF1 PHLDB1 PICK1 PIK3CG PIK3R2
PIN1P1 PKD1L1-AS1 PNMA2 POLR2H POU3F1 POU3F4 PPP1R3A PPP2R2B PRDM5 PREX2 PRKN PROSER1 PRSS23 PSPN PTPN1 PUF60 PURG RAB22A RBP3 RHCG RINT1 RLIG1 RND3 RPL10A RPL13A
RPL19 RPL28 RPS25 RPS6 RSBN1 RSL1D1 S100A5 SCCPDH SENP5 SH2D1A SIGLEC8 SIX5 SLC19A4P SLC25A30 SLC25A6 SLC2A4 SLC4A1AP SLC4A7 SLC7A1 SMAD4 SMARCAL1 SMG5 SMG9 SNX7 SOX1
SOX30 SPRYD7 SSR1 SSTR2 STAMBPL1 STARD3 STUB1 SYDE1 SYNJ2 TAF4 TAS2R10 TBKBP1 TFAP4 TGDS TIMM23 TLX1 TM9SF3 TMEM183A TNFRSF9 TONSL TRAF1 TRIM10 TRIM15 TRPC1 TTC33
TTC38 TWF1 UBE2A USP12 USP14 VAMP5 VDAC1 VPS28 VPS33B WDR76 XPNPEP1 XRCC5 YIPF4 ZFP30 ZFTRAF1 ZIC4 ZNF200 ZNF214 ZNF221 ZNF234 ZNF287 ZNF3 ZNF460 ZNF484 ZNF556
